KRT17
Homo sapiens, Harmonizome dataset LINCS L1000 CMAP CRISPR Knockout Consensus Signatures

keratin 17, type I. This gene encodes the type I intermediate filament chain keratin 17, expressed in nail bed, hair follicle, sebaceous glands, and other epidermal appendages. Mutations in this gene lead to Jackson-Lawler type pachyonychia congenita and steatocystoma multiplex. [provided by RefSeq, Aug 2008] (NCBI Entrez Gene Database, 3872)

Link: https://ncbi.nlm.nih.gov/gene/3872
Set type: gene perturbation
Association: gene-gene associations by differential expression of gene A following perturbation of gene B
Measurement: gene expression by L1000 assay

Increased expression (250):
AKR7A2, PBX1, RPS4Y1, RNASE1, KCNN4, RNPS1, C1orf115, SLC5A6, CLCA1, TMEM158, DEGS1, AKR7A3, FBXO21, NPTX2, HMGB1, MELK, HSD11B1, TSPAN4, ARID4A, TFF3, COL4A5, PER2, EDN3, FABP1, TOX3,
GPM6A, PCK1, TMC5, CHI3L1, LGR5, SH3BGRL, TMEM106C, SELENBP1, SFRP1, S100A8, TBC1D9B, KIF20A, PEG3, S100A9, NETO2, UBR7, ACTL6A, DCXR, CRIP2, EREG, CRYM, GREB1, FBN2, PDGFRA, ENC1,
ADAM9, PLS1, GINS1, CCP110, CCNA2, RARRES1, NTS, NDRG2, SPTSSA, EHF, GINS2, ADH1C, SLC16A1, BCL11A, MICU2, RFC3, CD320, CIAO3, LDLR, PADI2, LITAF, CD300A, TUBA1A, CDHR1, TRAF5,
SLC37A4, H2AZ2, CEP15, HAT1, PBLD, S100A7, POLE2, NVL, EXPH5, NPM3, OLFM4, DGKZ, PLK1, CDC20, DUT, WT1, NRGN, NEK2, FBXO5, ACSL5, CRLF1, CAMK2N1, CSRP3, PLAGL1, AK4,
FMO5, PHACTR2, NUCKS1, EMP3, ACSM3, FST, HNRNPA3, RNF43, PLPP3, HNRNPL, IDH2, MIPEP, GRB7, TST, ANPEP, TMEM109, ATP11B, ICMT, PTMS, RPS6KA5, GPSM2, SRGN, NPR3, PRC1, MYB,
PCNA, LAPTM4B, HIPK1, SLC26A3, DLGAP5, PTP4A1, LSM2, MCM6, ECT2, PXMP2, HMG20B, EPHX1, NIPSNAP2, SMC1A, CYP51A1, CHN2, KIF15, BIRC5, GUCA2A, IGFBP2, CDKN2C, NFASC, DDHD2, TRIM28, FJX1,
TCF21, DACH1, ENO1, PMF1, ZMYM2, IARS2, SAC3D1, CDK1, COMT, RPS6KA1, GSE1, FXYD6, KLHL23, PTK7, HELLS, SLC12A2, MCM2, RACGAP1, ARL6IP1, BCHE, BARD1, PRR7, RANBP1, PLAT, PKMYT1,
TSEN2, TNC, IPO9, PDCD4, TBL1X, EMID1, SLCO1B3, NUP58, CEACAM5, PPP3CB, LBR, BACE1, PTP4A2, LMNB2, MANSC1, STK3, RAPSN, PTPRD, COQ2, HSD17B6, PDPK1, CLSTN1, DHCR7, MMP3, CTPS1,
CDCA3, CHKB, CRYL1, ZNF580, CDC25B, BMPR1A, ZWINT, EPAS1, NEK3, PHKA1, KIF11, FOXM1, ALB, HGSNAT, KIF1B, VPS35L, TMEM131, ERI2, MBL2, FANCL, MRPL57, ADAMDEC1, SUCLG2, LIG1, SELENOP,
KANK2, CLC, KYAT3, LGR4, EXOSC8, NR2F1, MS4A12, PPP2R1A, IL1R1, NINJ2, MAP7, ANP32E, NUDCD3, PPA2, PRPS2, EMX2, PKM, ALDH3A1, MCM7, PTCH1, ATP2B1, FASN, HMGB3, NSL1, RAP2A

Decreased expression (249):
HSPA1A HSPB8 LTF IFI27 CCN2 LEF1 LGALS3BP CHAC1 SERPINB2 TLR4 XIC KRT19 HSPA6 S100A10 CRYAB CCN3 EGFL6 GADD45A STC2 TSPAN13 DKK1 HSPB1 DHRS2 THBS2 CDKN1A
ADM GRK5 TMEM176B RHOB IFIT1 PSMD10 ASNS BMP2 KLF2 FXYD5 PGGHG TUBB2B LY96 TFPI2 ATF3 VNN1 TCTA C3orf52 UCHL1 CSRP2 MAGEA12 TNNC1 EHD3 KCNJ16 WARS1
DNAJB1 CTSE KRT14 VWF MAL MAFB IL1RN MARCKS RRAGD PLAAT3 H2AC6 KRT13 GEM PRDX2 FN1 ICAM2 LAMB3 EGR2 GCH1 AKR1C2 AEBP1 ADAM10 ARMCX3 H2BC5 ISG20
CSTA EGR1 CD93 HMOX1 APOLD1 SERPINA5 IFI16 CMAHP TNFSF10 EPB41L3 LPAR6 WIPI1 SLC25A46 SLPI FOXO1 ALDH1A3 BAG3 TNFRSF10B IFI44 ERAP2 AIM2 SLC2A1 IL6 GIMAP4 EDNRB
MFAP2 GTPBP2 ID3 ARG2 MAP1LC3B POLR2D TJP2 KLF6 STK10 TRIM22 ASS1 MYOF P4HA2 SULT1C2 TIPARP PLXDC1 ADIRF NID1 PARP12 OPTN GPRC5A PXDC1 KRT15 PLA2G2A SELL
ITIH5 IGF1R MAP4K4 DEPP1 IFIT3 EMP1 PMAIP1 CFB NPC1 HSPA8 MAGEA1 LMCD1 LAMA4 PIEZO2 KIN IFI44L IGF2R PSAP GNAS TWIST1 FER PELI1 CHST15 DYNLL1 UTP3
PODXL TAF7 WDR45 SERPINB5 JMJD6 BEX4 TRIM29 CX3CR1 SNAP23 PTHLH NIBAN1 MET GPNMB SAMD9 DNAJB2 NUDT4 SYNE3 SCEL NEAT1 ABHD3 POSTN PLEKHM1 SERINC5 PDE4DIP CDH5
LAMC2 COL16A1 SERPINA1 RCAN1 LRRC32 RGS4 GPC3 FMO2 VAMP1 ADRB2 INPP4B SLC2A10 ANXA3 CCL20 LAMB1 MAN2A1 CAPRIN2 ZFPM2 SH3TC1 NMRK1 RFTN1 CCNG1 NAGK BGN SLC7A11
RELB IGFBP6 SPR MLLT11 EEF1A2 TENT5A LCK SCN3A SPINK1 LSM8 USP6NL MSX1 OSBPL9 UBE2J1 NLGN4X ALOX5 ANXA1 ANXA2 INHBA VCAN CXCL10 DENND3 MEF2A PRKD2 INHBE
PARP8 CEMIP IFT20 FYB1 LUM SLC12A8 FGF13 OSBPL2 MXRA5 NUDT9 VPREB1 TNFSF4 VCAM1 TPST2 KCNK12 EDN1 COL11A1 ARMCX6 POLR3G SSX1 ABLIM3 NEFM BTN3A3 ARAP2
